Set: Eicosatrienoic-Acid
Species: Homo sapiens
Database: Enrichr library LINCS L1000 Chem Pert Consensus Sigs
Set type: genes differentially expressed after treatment with a drug or compound
Resource: https://maayanlab.cloud/sigcom-lincs/#/Download

Up-regulated or higher (244):
ABCC3, ACOT9, ACSL5, ACTB, ACTG2, ACTL6A, ADAMTS5, ADORA2B, AFP, AK1, AMIGO2, AMOTL2, AOPEP, AREG, ARSJ, ASF1B, AUTS2, B4GALT6, BACE2, BANF1, BIN1, BTBD3, BTG3, BUD23, CA12,
CASP2, CCNE1, CD200, CD34, CD69, CDC45, CDK1, CDKN2C, CFTR, CHAC1, CHEK2, CHGB, CHI3L1, CHI3L2, CKMT2, COL6A1, COMT, CPA4, CRYAB, CSF1, CSRP1, CSRP2, CX3CR1, CXCL5, CXCL6,
CXCL8, CYC1, CYFIP1, CYP1A2, CYTL1, DCBLD2, DHFR, DHRS11, DHX32, DIP2A, DKK1, DLK1, DLX2, DMAC2L, DNAJB1, DNM1L, DUSP2, EFHD1, EFNA5, EIF2S3, ELAVL4, ENC1, EREG, EZH2, F2R,
FAR2, FERMT1, FOXG1, FXYD5, GABRE, GABRP, GANAB, GATA3, GATC, GEM, GLS, GNAI1, GNAS, GNG11, GNG4, GSDME, GTF2H3, GTPBP8, HAVCR1, HBB, HBD, HMMR, HOXA10, HOXB2, HOXB6,
HOXB7, HOXC4, HSPA8, IGFBP2, IGLL1, IKBKE, IKZF1, INSM1, ITGB3, ITM2A, JUP, KCNN4, KIF20A, KRAS, KRT14, KRT23, KRT5, KRT7, KRT81, LACTB2, LAMB1, LAPTM4B, LGALS3BP, LGR5, LIF,
LIMK2, LIMS1, LOX, LPAR1, MAB21L1, MAGEA3, MAGEA6, MCUR1, MECOM, MKNK1, MLF1, MMP7, MYBL1, MYBPC1, NCALD, NEK2, NID2, NMU, NQO1, NR1D2, NT5DC2, OAT, OPHN1, PAK6, PARL,
PAX6, PCBP4, PCNA, PGAM1, PHOX2B, PIK3R1, PIN1, PIP, PKM, PLAGL1, PLCB4, PLTP, POLE3, POU4F1, PPOX, PPP1CA, PRPF4, PRSS21, PTGFR, PTN, PTX3, PUF60, PVALB, RAB14, RBBP7,
RBM3, RECQL, REEP1, RELB, RFC5, RGS3, RNF167, RTN1, S100A2, S100A9, SCD5, SCGB2A2, SCML1, SCML2, SELENOW, SERPINB6, SETMAR, SH3GL3, SLC12A2, SLC25A14, SLC35G2, SLC4A1, SLC75A1, SLN, SMAD1,
SMYD2, SNRPB, SOSTDC1, SOX11, SOX9, SPAG6, SPATA20, SPIN1, SRC, STC2, STEAP3, STK32B, STUB1, STX1A, SUV39H1, SYBU, SYNM, TAGLN2, TBCCD1, TCIM, TCTA, TEX10, TFB2M, TGFBI, TH,
TIMP4, TLE4, TMOD1, TNC, TNFRSF10B, TRIP13, TSPAN4, TSPAN5, TSPO, TUBB, TWIST1, TYMS, TYRP1, UBA2, UBA6, UQCRFS1, VSIG4, WNT5A, WT1

Down-regulated or lower (246):
A2M, ABAT, ABCA5, ABLIM1, ACOT13, ACP5, ADA2, ADCY9, ADGRG6, AEBP1, AFF1, AHNAK, AK4, ALCAM, ALDOB, ANXA5, ANXA6, APOC1, ARMCX1, ARMCX2, ARNT2, ASPN, BASP1, BEX1, BGN,
BID, BIRC3, BLNK, BMP7, BST2, BTG2, CA2, CALU, CAMK2N1, CAPG, CASP10, CAST, CCR2, CD48, CD93, CDC42BPB, CDH1, CDH3, CDK14, CDKN1A, CDV3, CEBPD, CELSR2, CEP57, CEP63,
CHMP4A, CHN2, CLIC3, CLIC4, COPS7A, CPE, CPVL, CRELD2, CRIP1, CRISPLD2, CTSH, CUX2, CYP51A1, CYTIP, DAPK1, DCXR, DDIT4, DENND2D, DEPP1, DMXL2, DNAJB9, DPYSL2, DSG2, EAF2, ENO2,
EPHA3, EVI2A, EXT1, F3, F5, FADS2, FASN, FBP1, FGFR3, FGG, FGL2, FKBP11, FNBP1, FOXN3, FST, FZD5, GALNT3, GAS6, GDPD3, GM2A, GPRC5A, GRB14, GREB1, GREM1, GSTA1,
HECA, HERC5, HERPUD1, HIPK1, HMGCS1, HSD17B4, HSD17B6, HTATIP2, HTR2B, ICAM2, IDH1, IFI27, IFIT1, INSIG1, INSR, IQGAP2, IRF7, ISG15, ISG20, ITM2C, JCHAIN, KIAA0513, KLHL21, KLK10, L1TD1,
LAMP5, LAPTM4A, LDLR, LGALS1, LPCAT1, LSM5, LY96, MACF1, MAFB, MAOA, MAOB, MAP4K4, MAP7, MAST4, MBOAT7, MCOLN1, MDFIC, MGLL, MGP, MSMB, MSMO1, MSRB2, MTMR11, MYCN, MYH10,
MZB1, NANOG, NBPF10, NCOR2, NEFH, NEU1, NFE2L1, NHERF1, NOTCH2, NOTCH2NLA, NPY1R, NQO2, NR2F2, NUP85, OPN3, P2RX5, PAIP1, PBX1, PCK2, PCSK1N, PDGFRL, PEG3, PHKA1, PITPNC1, PLA1A,
PLIN2, PLN, PLSCR4, PLXNC1, PNMA8A, PPP1R3C, PTEN, PYCARD, RARRES2, RASSF2, RBM15, RBM34, RBM47, RFNG, RGS5, RNASE6, RPS26, RPS4Y1, RREB1, RUBCN, S100A12, S100P, SCD, SCUBE2, SEC14L1,
SEC31A, SEC61G, SEL1L, SEL1L3, SELPLG, SEPHS1, SERINC5, SERPINA1, SERPINA3, SERPINF1, SFRP4, SH3BGRL, SHTN1, SIDT2, SLC19A2, SLC1A1, SLC24A3, SLC2A10, SLC39A6, SLC39A8, SLC47A1, SLC6A14, SMCO4, SNX10, SPARCL1,
TBC1D9, THBD, THBS2, TM7SF2, TMT1A, TNFRSF17, TNS1, TPBG, TPP1, TRIB2, TSPYL5, TYMP, TYROBP, UQCRB, USP48, WASHC4, ZDHHC4, ZFP36L2, ZNF106, ZNF185, ZNF532
